Organism: Homo sapiens
Source: Enrichr library LINCS L1000 Chem Pert
Set type: genes differentially expressed after treatment with a drug or compound
Resource: https://clue.io/

Up-regulated or higher (102):
- SLC25A14 (solute carrier family 25 member 14)
- BACE2 (beta-secretase 2)
- CPNE1 (copine 1)
- RAP1GAP (RAP1 GTPase activating protein)
- SOX4 (SRY-box transcription factor 4)
- SORBS3 (sorbin and SH3 domain containing 3)
- TGFBI (transforming growth factor beta induced)
- FOXO4 (forkhead box O4)
- JUND (JunD proto-oncogene, AP-1 transcription factor subunit)
- WDTC1 (WD and tetratricopeptide repeats 1)
- IRS2 (insulin receptor substrate 2)
- RPS5 (ribosomal protein S5)
- SYT17 (synaptotagmin 17)
- VAT1 (vesicle amine transport 1)
- SULT1C2 (sulfotransferase family 1C member 2)
- LGR4 (leucine rich repeat containing G protein-coupled receptor 4)
- SH3BP4 (SH3 domain binding protein 4)
- ABHD2 (abhydrolase domain containing 2, acylglycerol lipase)
- TM7SF2 (transmembrane 7 superfamily member 2)
- CST3 (cystatin C)
- GLRX (glutaredoxin)
- EFNA1 (ephrin A1)
- MVP (major vault protein)
- SPATA20 (spermatogenesis associated 20)
- MTMR11 (myotubularin related protein 11)
- TPP1 (tripeptidyl peptidase 1)
- TTC3 (tetratricopeptide repeat domain 3)
- GRN (granulin precursor)
- COL9A2 (collagen type IX alpha 2 chain)
- ORAI3 (ORAI calcium release-activated calcium modulator 3)
- DYNLRB1 (dynein light chain roadblock-type 1)
- SFXN3 (sideroflexin 3)
- DYNLT3 (dynein light chain Tctex-type 3)
- TCF7 (transcription factor 7)
- SQSTM1 (sequestosome 1)
- SRC (SRC proto-oncogene, non-receptor tyrosine kinase)
- ADCY1 (adenylate cyclase 1)
- TNFSF10 (TNF superfamily member 10)
- EDN1 (endothelin 1)
- WLS (Wnt ligand secretion mediator)
- DAB2 (DAB adaptor protein 2)
- PXDC1 (PX domain containing 1)
- IRS1 (insulin receptor substrate 1)
- DUSP1 (dual specificity phosphatase 1)
- RETREG1 (reticulophagy regulator 1)
- CTSA (cathepsin A)
- GPATCH8 (G-patch domain containing 8)
- C14orf132 (chromosome 14 open reading frame 132)
- QPCT (glutaminyl-peptide cyclotransferase)
- CDH13 (cadherin 13)
- TRIM2 (tripartite motif containing 2)
- PDZK1IP1 (PDZK1 interacting protein 1)
- PNRC1 (proline rich nuclear receptor coactivator 1)
- GSN (gelsolin)
- VNN1 (vanin 1)
- AMIGO2 (adhesion molecule with Ig like domain 2)
- PIK3IP1 (phosphoinositide-3-kinase interacting protein 1)
- CALCOCO1 (calcium binding and coiled-coil domain 1)
- CCN2 (cellular communication network factor 2)
- GABBR1 (gamma-aminobutyric acid type B receptor subunit 1)
- HLA-E (major histocompatibility complex, class I, E)
- ALDH2 (aldehyde dehydrogenase 2 family member)
- CAPG (capping actin protein, gelsolin like)
- CST1 (cystatin SN)
- CAMK2N1 (calcium/calmodulin dependent protein kinase II inhibitor 1)
- SGK1 (serum/glucocorticoid regulated kinase 1)
- GPX4 (glutathione peroxidase 4)
- ITM2A (integral membrane protein 2A)
- PHYH (phytanoyl-CoA 2-hydroxylase)
- KLHL24 (kelch like family member 24)
- TMC5 (transmembrane channel like 5)
- NIPSNAP1 (nipsnap homolog 1)
- OBSL1 (obscurin like cytoskeletal adaptor 1)
- TMPRSS2 (transmembrane serine protease 2)
- CD9 (CD9 molecule)
- YPEL5 (yippee like 5)
- IGBP1 (immunoglobulin binding protein 1)
- ERBB3 (erb-b2 receptor tyrosine kinase 3)
- CLPX (caseinolytic mitochondrial matrix peptidase chaperone subunit X)
- IDS (iduronate 2-sulfatase)
- MAP7 (microtubule associated protein 7)
- AOC1 (amine oxidase copper containing 1)
- DEFB1 (defensin beta 1)
- VIM (vimentin)
- ATP9A (ATPase phospholipid transporting 9A)
- ERBB2 (erb-b2 receptor tyrosine kinase 2)
- ADGRF5 (adhesion G protein-coupled receptor F5)
- LOC399491
- SNHG32 (small nucleolar RNA host gene 32)
- GOLGA8A (golgin A8 family member A)
- NUPR1 (nuclear protein 1, transcriptional regulator)
- PAPSS2 (3'-phosphoadenosine 5'-phosphosulfate synthase 2)
- SLC3A1 (solute carrier family 3 member 1)
- TUBA1A (tubulin alpha 1a)
- GNG11 (G protein subunit gamma 11)
- TXNIP (thioredoxin interacting protein)
- CYFIP2 (cytoplasmic FMR1 interacting protein 2)
- WIPI1 (WD repeat domain, phosphoinositide interacting 1)
- LGALS1 (galectin 1)
- MINDY1 (MINDY lysine 48 deubiquitinase 1)
- CDKN1C (cyclin dependent kinase inhibitor 1C)
- MEIS1 (Meis homeobox 1)

Down-regulated or lower (81):
- ADCY7 (adenylate cyclase 7)
- ADGRG2 (adhesion G protein-coupled receptor G2)
- ATP1B1 (ATPase Na+/K+ transporting subunit beta 1)
- BCL2A1 (BCL2 related protein A1)
- BIRC5 (baculoviral IAP repeat containing 5)
- BOP1 (BOP1 ribosomal biogenesis factor)
- C1S (complement C1s)
- CCNA2 (cyclin A2)
- CDC20 (cell division cycle 20)
- CDC25A (cell division cycle 25A)
- CDC6 (cell division cycle 6)
- CDK1 (cyclin dependent kinase 1)
- CENPU (centromere protein U)
- CHEK2 (checkpoint kinase 2)
- CHORDC1 (cysteine and histidine rich domain containing 1)
- CKS1B (CDC28 protein kinase regulatory subunit 1B)
- CKS2 (CDC28 protein kinase regulatory subunit 2)
- COL6A2 (collagen type VI alpha 2 chain)
- CXCL12 (C-X-C motif chemokine ligand 12)
- CXCL13 (C-X-C motif chemokine ligand 13)
- DKC1 (dyskerin pseudouridine synthase 1)
- DNAJC9 (DnaJ heat shock protein family (Hsp40) member C9)
- DTL (denticleless E3 ubiquitin protein ligase adapter)
- EIF1AX (eukaryotic translation initiation factor 1A X-linked)
- ENPP2 (ectonucleotide pyrophosphatase/phosphodiesterase 2)
- EREG (epiregulin)
- FABP5 (fatty acid binding protein 5)
- FEN1 (flap structure-specific endonuclease 1)
- FOSL1 (FOS like 1, AP-1 transcription factor subunit)
- FST (follistatin)
- GBP1 (guanylate binding protein 1)
- GCLM (glutamate-cysteine ligase modifier subunit)
- GINS2 (GINS complex subunit 2)
- GLS (glutaminase)
- GRPEL1 (GrpE like 1, mitochondrial)
- GRWD1 (glutamate rich WD repeat containing 1)
- HMBS (hydroxymethylbilane synthase)
- HPRT1 (hypoxanthine phosphoribosyltransferase 1)
- HSP90AA1 (heat shock protein 90 alpha family class A member 1)
- HSPD1 (heat shock protein family D (Hsp60) member 1)
- HSPH1 (heat shock protein family H (Hsp110) member 1)
- IFI16 (interferon gamma inducible protein 16)
- JPT1 (Jupiter microtubule associated homolog 1)
- KPNA2 (karyopherin subunit alpha 2)
- LTF (lactotransferrin)
- MAK16 (MAK16 homolog)
- MCM2 (minichromosome maintenance complex component 2)
- MCM4 (minichromosome maintenance complex component 4)
- MCM5 (minichromosome maintenance complex component 5)
- MELK (maternal embryonic leucine zipper kinase)
- MRPS12 (mitochondrial ribosomal protein S12)
- NME1 (NME/NM23 nucleoside diphosphate kinase 1)
- ODC1 (ornithine decarboxylase 1)
- PAICS (phosphoribosylaminoimidazole carboxylase and phosphoribosylaminoimidazolesuccinocarboxamide synthase)
- PLA2G2A (phospholipase A2 group IIA)
- PLK1 (polo like kinase 1)
- POLE2 (DNA polymerase epsilon 2, accessory subunit)
- PPAT (phosphoribosyl pyrophosphate amidotransferase)
- PPIF (peptidylprolyl isomerase F)
- PRC1 (protein regulator of cytokinesis 1)
- PRDX4 (peroxiredoxin 4)
- RFC2 (replication factor C subunit 2)
- RFC3 (replication factor C subunit 3)
- RPA1 (replication protein A1)
- S100A9 (S100 calcium binding protein A9)
- SLBP (stem-loop histone mRNA binding protein)
- SLC2A5 (solute carrier family 2 member 5)
- SLN (sarcolipin)
- SRM (spermidine synthase)
- TACC3 (transforming acidic coiled-coil containing protein 3)
- TRIP13 (thyroid hormone receptor interactor 13)
- TUSC3 (tumor suppressor candidate 3)
- TYMS (thymidylate synthetase)
- UBE2C (ubiquitin conjugating enzyme E2 C)
- UBE2S (ubiquitin conjugating enzyme E2 S)
- UBE3C (ubiquitin protein ligase E3C)
- UCHL3 (ubiquitin C-terminal hydrolase L3)
- UPP1 (uridine phosphorylase 1)
- USP13 (ubiquitin specific peptidase 13)
- YKT6 (YKT6 vesicular SNARE protein)
- ZWINT (ZW10 interacting kinetochore protein)

Gene set: LJP007 HT29 24H-NVP-TAE226-0.37
